Organism: Homo sapiens
Source: Harmonizome dataset LINCS L1000 CMAP Signatures of Differentially Expressed Genes for Small Molecules
Set type: small molecule perturbation
Association: gene-small molecule associations by differential expression of gene following small molecule perturbation
Measurement: gene expression by L1000 assay

Increased expression (26):
- CXCL12 (C-X-C motif chemokine ligand 12)
- TUBA1A (tubulin alpha 1a)
- NNMT (nicotinamide N-methyltransferase)
- SESN1 (sestrin 1)
- FOXN3 (forkhead box N3)
- TPD52L1 (TPD52 like 1)
- CRYAB (crystallin alpha B)
- F13A1 (coagulation factor XIII A chain)
- TSC22D3 (TSC22 domain family member 3)
- CSRP2 (cysteine and glycine rich protein 2)
- TNPO1 (transportin 1)
- LYN (LYN proto-oncogene, Src family tyrosine kinase)
- 1060P11.3
- NMU (neuromedin U)
- IGF1R (insulin like growth factor 1 receptor)
- TXNIP (thioredoxin interacting protein)
- RGS2 (regulator of G protein signaling 2)
- TMEM47 (transmembrane protein 47)
- HOXC6 (homeobox C6)
- ATP1B1 (ATPase Na+/K+ transporting subunit beta 1)
- PAWR (pro-apoptotic WT1 regulator)
- AKR1C3 (aldo-keto reductase family 1 member C3)
- SERPINA3 (serpin family A member 3)
- STAR (steroidogenic acute regulatory protein)
- VAV3 (vav guanine nucleotide exchange factor 3)
- EGR1 (early growth response 1)

Decreased expression (38):
FOSL1, SEL1L3, KYNU, SATB1, JCHAIN, LYZ, IL4R, FBP1, SMAD3, SOX11, HOPX, STX1A, F3, DUSP6, MMP9, PHLDA1, FLRT2, MET, XIST, PLAU, DUSP5, VAMP8, HBEGF, CCND1, HMGA2,
SERPINB2, ELK3, PTN, CLDN4, CCL20, ESF1, EPHA2, SMAD7, SEMA3C, NPY, SFTPB, DUSP4, ST3GAL5

Gene set: BRD-K64052750_gefitinib_MCF10A_3_h_0.04_um
